Set: leptin_mouse_liver_GDS3653_ligand:277
Species: Mus musculus
Database: Enrichr library Ligand Perturbations from GEO
Study: GDS3653
Set type: genes differentially expressed after treatment with a ligand
Resource: http://www.ncbi.nlm.nih.gov/geo/

Up-regulated or higher (323):
Erg28, Inhca, Sult2a8, Abcd3, Abcg5, Abcg8, Abhd14b, Acaa1a, Acaa2, Acadvl, Acot1, Acsl1, Acsl5, Acss2, Adh4, Afm, Agxt, Ak2, Akr1c12, Akr7a5, Alad, Alas1, Alas2, Aldh1a7, Aldh2,
Aldh4a1, Aldh6a1, Ambp, Ang, Angptl4, Aox3, Apeh, Apoa1, Apoe, Apof, Apoh, Apom, Apon, Aqp8, Aqp9, Arl6ip1, Aspdh, Atosa, Atp5pb, Atp5pf, B2m, Bcl6, Bri3, Btf3, C3,
C4bp, C6, C8a, C8b, C8g, C9, Ca3, Ccs, Cd164, Cdo1, Cebpb, Ces1b, Ces1c, Ces1f, Ces3b, Cfb, Cfi, Chchd10, Chp1, Clec2d, Clec4g, Clu, Coq10b, Cox5a, Cox8a,
Cps1, Crp, Csrp2, Ctsb, Ctsh, Cyb5b, Cyp1a2, Cyp27a1, Cyp2a5, Cyp2c67, Cyp2c70, Cyp2d9, Cyp4a12a, Cyp4a12b, Cyp4f13, Cyp4f14, Cyp4v3, Cyp7a1, Cyp7b1, Cyp8b1, Dbi, Dbp, Ddt, Ss18l2, Dio1,
Ebp, Eci1, Edf1, Eeig1, Egfr, Egr1, Elovl5, Ephx2, Errfi1, Etfa, Etfb, F10, F11, F13b, F2, F9, Fads1, Fads2, Fah, Fcna, Fdps, Fetub, Fga, Fgg, Fmo3,
Foxa3, G0s2, Gabarapl1, Gamt, Gcgr, Ghr, Gjb2, Glo1, Gltpd2, Glyat, Gm6548, Grhpr, Gsta3, Gstp1, Gstz1, Gulo, H2-Q7, H2-T23, H2ac20, H2bc11, H2bc14, H2bc15, H2bc4, H2bc7, H2bc9,
Haao, Habp2, Hacd3, Hagh, Hamp, Hao1, Hebp1, Hint2, Hp, Hpd, Hpgd, Hpx, Hsd17b7, Hsd3b7, Hsp90b1, Hspa8, Hspa9, Hspd1, Hyi, Idh1, Ifi27, Ifitm2, Ifitm3, Igf1, Igfals,
Igfbp2, Imp3, Inmt, Irf2, Irgm1, Itih1, Itih3, Itih4, Keg1, Klhl21, Klkb1, Kng2, Krtcap2, Kyat1, Lonp2, Lrg1, Lypla2, Lyz1, Mbl1, Mbl2, Mcm10, Mgst1, Mlycd, Mmd, Mrpl38,
Mrpl53, Mrps24, Mrps34, Msmo1, Msrb1, Mug1, Mug2, Mup2, Mup20, Mup21, Mup5, Mup6, Mvb12a, Nat8, Nat8f1, Nat8f2, Ndfip1, Ndufs7, Nrep, Nrn1, Nudt7, Oat, Oaz1, Orm1, Orm2, Paox,
Pbld2, Pcyt2, Pdia3, Pdzk1, Pemt, Pex6, Pgm2, Pigr, Pim3, Plg, Plin2, Plpp3, Pnpla7, Pomp, Pon1, Ppm1b, Ppm1k, Prdx1, Prdx4, Proc, Psma2, Psma3, Psma5, Psmb4, Psmc2,
Pter, Qdpr, Qprt, Rab14, Rab2a, Rapgef4, Rbp4, Rcl1, Rdh7, Rgs16, Rnase4, Rpl10, Rpl3, Rpl35a, Rpn2, Rps2, Rps25, Rps9, Saa4, Scp2, Sds, Sec11a, Sec14l2, Serpina10, Serpina1a,
Serpina1c, Serpina1e, Serpinf1, Serpinf2, Serping1, Slc22a1, Mup1, Slc25a3, Slc25a5, Slc27a2, Slc38a3, Slc40a1, Slc46a3, Slc5a6, Sod1, Spp2, Stbd1, Sucnr1, Hc, Tmem147, Tmem176b, Tmem205, Tmem254, Tmem50a, Tmem97,
Tmt1b, Tspan31, Tst, Ttc36, Ugt2b1, Ugt2b36, Uox, Upb1, Upp2, Uqcr11, Uqcrb, Uqcrh, Urah, Urod, Vps28, Vsig4, Vtn, Wfdc21, Xbp1, Xlr4a, Ypel3, Zfpm1

Down-regulated or lower (277):
Ppa1, Rpl27, Shroom1, Tmbim6, Btg1, Sult1a1, Cyp4a31, Dcn, Actg2, Rpl35, H3f3b, Cyp2f2, Hbb-bt, Higd2a, Slc25a47, Ubc, Arg1, Pdha1, Rps6ka1, Tgfbr2, Glrx5, Prelid3b, Acadm, Gsta1, Ugt1a10,
Nipsnap1, Gsta2, Gchfr, Serpina1d, Cd59a, Cyp2e1, Rnf44, Sbk1, Anapc16, Gak, Acly, Cyp3a25, Raet1b, Wfdc2, Bhmt, Ubb, Cbr1, Ube2e2, Fau, Atp5mc1, Retsat, Parva, Dmbt1, Acox2, Prelid1,
Litaf, Tle5, F12, Serpina3n, Eno1, Gas6, Tmem109, Krt8, Serinc1, Cd81, Nrdc, Ywhag, Degs1, Tmbim4, Arrdc4, Gstk1, Rps14, Lamp1, Iscu, Rps27, Atp1a1, Adk, Ak3, Uroc1, Pygl,
Cyp17a1, Cst3, Eif5, Cyp2a12, Man2b1, Rnf10, Slc25a39, Nudt4, Sgk1, Ggnbp2, Apoa5, Abcc3, Bgn, Atp1b1, Tmem38b, Bhlhe40, Wbp1l, Cyp2b10, Npm3-ps1, Aldob, Wbp2, Ly6d, Adh1, Amfr, Chpt1,
Glg1, Lgals3, Cox6b1, Tmie, P4hb, Rida, Llgl2, Nisch, Aldh3a2, Ech1, Ndufa1, Cyp2b23, Gja1, Ei24, Ccn2, Nt5e, Rps17, Ces1d, Lrrc28, Zyx, Abcb4, Cyp2d26, Rcan1, Insig2, Mrpl23,
Tm4sf4, Atp6v1e1, Pgp, Rarres2, Slc6a6, Mfge8, Stt3b, Cyp2d22, Atp5mj, Ahcy, Gstm2, Cyp2b9, Agt, H1f2, Rpl41, Psap, Apoa4, Cyp3a11, Aldh1l1, Gpt, Tuba1b, Ndufs6, Hmgcl, Reep6, Selenop,
Coxfa4, Abhd17a, Cidea, Htatip2, Rplp1, Cyp2b13, Hsd11b1, Azgp1, Bhmt2, Apoc1, Cyp4a14, Cox5b, Uqcr10, Ndufv1, Ndufa3, Acaca, Gapdh, Rps27l, Pdlim1, Mat1a, Acot3, Hsd17b4, Shfl, Ndufa10, Mif,
Acot13, Fkbp8, Trf, Retreg1, Rab11b, Aco2, Fth1, Ormdl3, Acaa1b, Thrsp, Zfyve21, G6pc1, Lrp10, Dag1, Gls2, Coa6, Fbp1, Muc1, Entpd4, Taldo1, Tgm2, Anxa6, Atp5if1, Ctnna1, Gpc1,
Gpx1, Cd1d1, Asl, Gldc, Elovl6, Apoc3, Gpt2, Dhcr24, Rps8, Rnpepl1, Rpl37a, Atp5mc3, Mgst3, Itm2b, Cox7c, S100a11, Ckmt1, Slc25a10, Pcyox1, Got2, Cstb, Ttr, Gstt3, Ndufa2, Glrx,
Kynu, Bag1, Gstm1, Ldha, Zfp36l1, Hsd17b10, Rpl9, Ephx1, Dus1l, Slc66a2, Coa5, Asgr1, Ttpa, Prelp, Tubb4b, Hal, Tpm1, Reg1, Lcn2, Vnn3, Gnmt, Eif6, Apoa2, Anxa5, Spink1,
Aplp2, Spp1, Fmo5, Hamp2, Gm2a, Apmap, Ndufa13, Ddrgk1, Sfxn1, Vcp, Ndufa7, Prnp, Serpina1b, Mt1, Lgals1, Serpina3m, Cyp2d10, Sod2, Tceal8, Acta2, Hba-a1, Khk, Dusp1, Tkfc, Cidec,
Niban2, Anxa2
